Downregulated Influenza Pa-X Ribonuclease GSE120183 3
Homo sapiens, Enrichr library RNAseq Automatic GEO Signatures Human

Study: GSE120183
Set type: genes differentially expressed between conditions of a GEO RNA-seq study

Up-regulated or higher (250):
AC005682.6, ADAMTS1, ADCY10, ADRB2, AGBL2, AHSA1, ANKRD26P1, ARL5B, ARRDC3, ATF3, BAG3, BATF2, BLOC1S2, BTG2, C1orf52, C1QTNF3-AMACR, C5orf63, CACYBP, CAMK4, CBX4, CCDC163, CCL5, CCN1, CCN2, CDH18,
CDKL4, CDKN1A, CEBPG, CFAP43, CITED2, CLK1, CMPK2, COMP, CRISPLD2, CRYBA1, CSRP2, CXCL10, CXCR4, DCP1A, DCUN1D3, DDIT3, DDN, DDX60, DEDD2, DERL2, DHX58, DNAJA1, DNAJB1, DNAJB4, DNAJB9,
DQX1, DTX3L, DUSP6, EFCAB8, EFNB2, EGR1, ENC1, EPHB3, EPSTI1, ERICH3, ETV3, FBXW10B, FERMT3, FKBP4, FNDC7, FOS, FOSB, FRG2, FRMD6, GADD45A, GADD45B, GCNA, GDF9, GPX8, GYS2,
HBA2, HBEGF, HELZ2, HERC5, HERPUD1, HSF5, HSPA1B, HSPA1L, HSPA4L, HSPA5, HSPA6, HSPB1, HSPB8, HSPE1, HSPE1-MOB4, HSPH1, ID2, IDO1, IER5, IFFO2, IFI16, IFI35, IFI44, IFI6, IFIH1,
IFIT1, IFIT2, IFIT3, IFIT5, IFNB1, IFNL1, IFNL2, IFNL3, IFNL4, IL1RAP, IQCB1, IRF1, IRF4, IRF7, IRF9, ISG15, KIF4B, KLF4, LNP1, MAFB, MFAP3L, MICB, MKNK2, MRC1, MROH3P,
MSH4, MSX1, MX1, MXD1, MYO1G, NAALAD2, NGFR, NME5, NPIPB7, NR1D1, NRARP, NT5C3A, NUP210L, NUTM2D, NXF1, OAS1, OAS2, OASL, OIT3, PARP10, PARP12, PARP9, PCDH10, PCF11, PGF,
PKD1L1, PKMP3, PLAUR, PLEKHO2, PLSCR1, PMAIP1, PML, PNLDC1, PPM1D, PPM1K, PPP1R15A, PPP3R2, PROX1, PTAFR, PTPN22, PYGM, RAB30, RAB44, RBM24, RFPL2, RGS2, RIGI, RND3, RNF19B, RP11-108K14.8,
RP11-113K21.3, RP11-325P15.2, RP11-368J21.3, RP11-466G12.3, RP11-64B16.2, RPL17-C18orf32, RPS6P20, RSAD2, RYBP, SACK1E, SAMD9, SAMTOR, SCAND3, SDC4, SELENOK, SELPLG, SEMA7A, SERPINH1, SERTAD1, SESN2, SGK1, SH2D4B, SIAH2, SIX4, SLC16A14,
SLC25A25, SLC30A1, SLC45A2, SLC6A13, SLC6A3, SMG1P2, SMG1P7, SNAI1, SORBS1, SOWAHC, SP110, SPRY4, SPTY2D1, STAB1, STAT1, TBC1D26, TBX21, TBX3, TCEAL9, TDRD12, TENT4B, TENT5C, TEX14, TG, THAP2,
THEMIS2, TMED7-TICAM2, TMEM31, TNFRSF10D, TRIM14, TRIM21, TRIM26, TRIM55, TSPYL4, TUFT1, TXNIP, ULBP1, USP18, USPL1, VEGFA, VWA3A, WDR49, ZBTB43, ZCCHC10, ZCCHC3, ZFAND2A, ZNF280A, ZNF286B, ZNF547, ZNF596

Down-regulated or lower (250):
ABHD15, ABHD2, ADGRA3, ADGRG6, AGO1, AHNAK2, AMIGO2, ANKRD9, ANKS6, AP4M1, AP5S1, APPL1, APPL2, ARAP1, AREL1, ARFGAP2, ARFGEF1, ARHGAP29, ARHGAP42, ARHGEF28, ARNT, ARPIN, ARSD, ASAP2, ASPM,
ATP2B1, ATP9A, ATR, BICC1, BLTP1, BLTP2, BORCS5, BRCA1, BRI3BP, CAMKK2, CARD10, CARHSP1, CASP8AP2, CBX5, CCDC85C, CD99L2, CDCA7L, CDS2, CEP68, CHMP6, CIP2A, CMTM4, COG8, CXXC5, DCAF8,
DDX19A, DENND3, DGCR2, DGKD, DGKQ, DHX32, DIXDC1, DMXL2, DNAJC13, DNAJC5, DYNC1H1, E2F2, ECT2, EEF2K, ELK4, ENTPD4, EXO1, EYA4, FAABTP, FAM20B, FAM219A, FBXL4, FBXO34, FER, FITM2,
GAB2, GATC, GCN1, GNL3L, GPRIN1, GUCD1, HARS2, HAVCR1, HDAC4, HEATR3, HERC1, HERC2, HIP1, HTR1D, HYLS1, ICMT, INSR, IQGAP3, ITCH, KANK1, KATNAL1, KATNBL1, KATNIP, KDM3B, KDM5A,
KIAA1143, KIAA1671, KLHL22, LAMA3, LDLRAP1, LIG3, LIMD1, LMNB1, LPIN2, LRBA, LRRC20, LRRC45, MAVS, MCM4, MDN1, MED11, MED22, MED29, METTL16, METTL8, MIB1, MIR1915HG, MLPH, MMP24, MOB2,
MPDZ, MRE11, MRM1, MRPL49, MSH6, MTOR, MTR, MYO9A, N4BP2, NAA40, NCOA3, NEBL, NHS, NLN, NOL3, NOP9, NR2C2, NUDCD3, NUDT18, NUP43, NXPE3, PAQR4, PARD3, PCNX1, PDE1C,
PDGFD, PDPK1, PHLDB1, PIGQ, PIK3R4, PLD1, PLEKHG3, POLA2, POLE, POLR2B, PPP1R12C, PPP1R9A, PRKAR2A, PRKCA, PRKDC, PSKH1, PTCD2, PTPN14, PYCR3, RAB3B, RASSF7, RCAN3, RDX, RETREG2, RGP1,
RIF1, RIMS3, RNF121, RNF169, RNF19A, RP11-1070B7.1, RP11-111K18.1, RPAP1, SACK1H, SF3A3P2, SFT2D2, SGTB, SLC16A5, SLC35E2B, SLC46A1, SLC9A7, SMARCC1, SNX33, SORL1, SPC24, SPC25, SPSB2, ST3GAL2, ST6GAL2, STRADA,
STRIP1, SYNJ2, SYNJ2BP, SYS1, TAB1, TBC1D13, TBC1D16, TBL1XR1, TBX18, TCEANC2, TDRKH, TGFBR1, TGFBR2, TIMM10B, TINF2, TMEM101, TMEM164, TMTC4, TNFAIP8, TNFRSF1A, TNS3, TOM1L2, TRAF2, TRIO, TTF2,
TTLL4, TUB, UBR5, UNC119B, URB1, USP24, VEZF1, VSIG10, WASL, WBP1L, WDHD1, WDR6, XIAP, XRCC3, ZBTB25, ZDHHC20, ZFYVE9, ZMYM1, ZNF395, ZNF587B, ZNF623, ZNF672, ZNF687, ZNF740, ZYG11B
